Organism: Homo sapiens
Source: Enrichr library LINCS L1000 Chem Pert
Set type: genes differentially expressed after treatment with a drug or compound
Resource: https://clue.io/

Up-regulated or higher (173):
ASRGL1, OGDH, RFPL2, ACBD3, XK, IFNW1, CLCN4, AKAP9, TAF4, BZW1, GYG2, ZNF821, DNAH3, CDS2, MTERF3, CEP290, CPNE3, GINS3, RETREG2, PTPRC, ALG12, ITGBL1, KCND2, CDK16, HES1,
CD164, DAPK1, C6orf47, FASTKD5, ERBB3, DKK3, ARHGAP28, ARPP19, ASS1, ATXN2L, IFT81, RNH1, VCAM1, FOSL2, DNASE1L3, DHRS12, ARG2, AHCYL2, COL1A1, CACNA1D, AKR1C3, CCR9, CTNNA1, HBS1L, ETAA1,
ITCH, GRK6, ANKRA2, DSG2, KAZN, CREG1, IGHM, MCOLN1, APOE, C6orf120, CDK13, TGFB2, CNOT8, ENPP1, COPZ1, PRNP, FBXL6, ARFIP2, EDA, IZUMO4, PTPRCAP, AURKA, EN1, PROS1, LHFPL6,
HSPH1, EBP, ATP6V0A2, ABI2, DCLK1, APBB2, AP1S1, QTRT2, DPT, TEDC2, BNIP3, CDC14B, DCPH1, COPS8, ZNF586, CYP11A1, TRIM2, CPED1, CYP1A2, BCL6, CNOT3, PGM1, CCDC144A, SYNRG, KDM6A,
FUT1, LDAH, GADD45A, CYP2R1, NRSN2, ANK2, BLTP1, CUL4B, FBXO9, WASHC3, RXYLT1, FRMPD1, COL18A1, FRS2, NAXD, IFT74, ETF1, NFIB, KIF17, ANKRD12, GPER1, IGSF3, TCP11L1, CD8B, CDO1,
KRT5, CA12, KLHL26, PROM1, CPNE6, BTF3P11, GNAS, NOTCH1, CD44, BFSP2, COPS7B, MELK, CSF2RA, CMPK1, NRTN, ITGB4, PLS1, MLLT11, FOXN3, FERMT2, CRISP1, EHD4, GHR, LIMCH1, EXOG,
PPIG, APOBEC3A, GRWD1, GNA15, ARHGAP35, CLEC11A, ATP2B2, FAM53B, FPGS, ADAMTS7, P2RY2, TRIB3, MIF, ARID1A, SLC27A3, GOLGA1, C2CD2L, SRC, LARP1, NOLC1, DTX2, CCNA1, NCR3

Down-regulated or lower (113):
NUSAP1, DDX3X, AIMP2, ZNF787, AHSG, GABRB3, MYO1F, RECK, TOP2A, CYFIP2, MYL9, DAXX, LYRM1, EIF4G1, EIF4A1, RFX5, ASGR1, KNG1, AASDHPPT, ZNHIT3, TSKU, HILPDA, FGA, HLA-DMA, CRHR2,
PCM1, CDX1, ARID5B, AOX1, KRT4, SH3BP5, CAMSAP1, MCF2L, FBXO28, ATP6V0E2, GET1, CTRL, ARHGAP25, UQCRC2, CLASRP, APEH, DMAC2L, BCR, ADCY2, OXA1L, CBX3, CEP43, CA3, MAPKAPK2, ZNF783,
ASMT, ELAC1, CYP2A7P1, TP53BP1, AP3D1, BLK, COA1, ACTR2, ZSCAN12, FHL2, GRIN1, ARHGAP28, EIF5B, JPT2, GNPDA1, NPR2, DNAH9, DOK4, ATP6V0E1, ADGRE3, ADAMTS12, JMJD6, GNL3L, ZNHIT2, ADM,
CHD4, CAPZB, TUBB6, APC2, GAA, BPHL, PTPN1, BRD4, DDX43, ZNF79, ASGR2, CASP3, GAPDH, ASAH1, HRC, FAIM, AARSD1, ATXN7L1, BBS4, FDFT1, BMP6, AP1M2, FAM50A, BAHCC1, B3GALT1,
TIAM1, SMNDC1, ZNHIT6, CUL9, CNPY2, BGN, PRKAR1B, ZNF395, EVI2B, RAC2, NUS1P3, CD28, XBP1

Gene set: CPC020 HA1E 6H-trichostatin a-10.0
